GSE216043 11 V 6 CISPLATIN HUMAN
Homo sapiens, Enrichr library RummaGEO DrugPerturbations 2025

Study: GSE216043
Set type: genes differentially expressed after treatment with a drug or compound
Resource: https://rummageo.com/

Up-regulated or higher (1682):
AAK1, ABCA5, ABCC5, ABCC6, ABCG2, ABHD15, ABHD17A, ABHD5, ACBD3, ACER3, ACKR2, ACOX1, ACP2, ACTN1, ACTN2, ACTN4, ACTR2, ACTR3, ADAM19, ADAM9, ADAMTS1, ADAMTSL4, ADAP2, ADCY10, ADD1,
ADGRG1, ADI1, ADM, ADSS2, AEBP2, AFAP1L1, AFDN, AGAP1, AGAP2, AGBL5, AGFG2, AGPAT5, AHDC1, AHI1, AIF1L, AIG1, AJUBA, AK1, AK2, AK7, AKAP11, AKAP17A, AKT1, AKTIP, ALAD,
ALDH3B1, ALDH5A1, ALG11, ALG2, ALG5, ALG8, ALPG, ALPK3, AMOT, AMOTL1, AMOTL2, AMPD3, ANAPC13, ANKFN1, ANKHD1, ANKRD17, ANKRD23, ANKRD33B, ANKRD36C, ANKRD39, ANKRD6, ANO6, ANP32A, ANP32B, ANXA11,
ANXA2, ANXA8L1, AP5B1, AP5S1, APEX2, APLP2, APOBR, APOD, APOL4, ARAP2, ARF6, ARFGEF3, ARHGAP10, ARHGAP17, ARHGAP18, ARHGAP27, ARHGAP28, ARHGAP45, ARHGAP5, ARHGAP8, ARHGEF11, ARHGEF17, ARID1B, ARID3A, ARID4B,
ARK2C, ARL11, ARL4C, ARL6IP1, ARL6IP5, ARMCX5-GPRASP2, ARPC1B, ARPC2, ARPC5, ARRDC3, ARSG, ASAP1, ASCL2, ASIC1, ASXL1, ATAD1, ATAD2, ATAD3B, ATF3, ATF6, ATF6B, ATG12, ATG7, ATMIN, ATOX1,
ATP10D, ATP11A, ATP11C, ATP13A3, ATP1A4, ATP1B3, ATP2B4, ATP2C2, ATP6AP1, ATP6V0C, ATP6V0D1, ATP6V0E1, ATP6V1A, ATP6V1B1, ATP6V1C2, ATP6V1D, ATP6V1E1, ATP7B, ATXN7, AVEN, B2M, B3GALT6, B3GNT2, BAD, BAG1,
BAG5, BAIAP2, BASP1, BAZ1A, BBX, BCAP29, BCAR1, BCL6, BCL9L, BCLAF1, BCR, BDP1, BEST1, BEX2, BHLHE41, BICD2, BKGD, BLNK, BLVRB, BMPR2, BORCS7, BRCA2, BRCC3, BRD2, BRD9,
BRI3BP, BRME1, BTBD7, BTG1, BUB1B-PAK6, BZW1, C11orf52, C14orf180, C18orf32, C18orf54, C19orf12, C19orf47, C1GALT1C1, C1orf105, C1orf115, C1orf21, C1orf56, C2CD2, C2orf72, C5orf24, C6orf132, C6orf89, C7orf33, C8G, C9orf40,
CA12, CAB39L, CADM1, CALD1, CALM1, CAMSAP2, CAND1, CANT1, CANX, CAPN2, CAPN6, CARHSP1, CASKIN2, CASP14, CASQ1, CAV1, CBL, CCAR1, CCBE1, CCDC117, CCDC125, CCDC127, CCDC137, CCDC14, CCDC141,
CCDC28A, CCDC47, CCDC88C, CCDC92, CCL28, CCN5, CCNB1, CCND1, CCND3, CCNE1, CCNG2, CCNT1, CCNT2, CCP110, CCSAP, CCSER2, CCT5, CD2AP, CD47, CD55, CD59, CDC16, CDC25B, CDC42BPG, CDC42EP1,
CDC42SE1, CDH18, CDH24, CDK11A, CDK11B, CDK14, CDK19, CDK2, CDKL1, CDKN1B, CDKN2A, CDKN2AIP, CDKN2C, CDV3, CEBPA, CEBPD, CENPB, CENPE, CENPL, CENPP, CENPQ, CENPX, CEP126, CEP170B, CEP295,
CEP295NL, CEP55, CEP57, CEP72, CEP78, CEP85, CFAP44, CFL2, CHAF1A, CHAMP1, CHCHD10, CHD3, CHD4, CHD7, CHD8, CHEK2, CHGA, CHML, CHMP1B, CHMP2B, CHMP4B, CHRM5, CHRNA1, CILK1, CIMIP2A,
CIP2A, CISD2, CITED4, CKAP2, CLASP2, CLCA2, CLDN4, CLEC16A, CLEC1A, CLIC3, CLIP1, CLMP, CLN8, CMBL, CMIP, CMTM3, CMTM4, CMTM6, CMTM8, CNDP2, CNOT2, CNOT7, CNRIP1, CNTNAP2, COA6,
COBLL1, COL12A1, COL17A1, COL1A1, COL21A1, COL27A1, COL4A1, COL4A2, COL5A2, COLEC11, COLEC12, COMMD3-BMI1, CORO2A, COX20, CPEB4, CPM, CRACDL, CRAT, CRELD1, CREM, CRTAC1, CRTC3, CRYAB, CRYBA2, CRYBG2,
CRYBG3, CRYL1, CSAG1, CSAG2, CSAG3, CSF1R, CSF2RA, CSMD1, CSNK1G1, CSNK2B, CSRP1, CSTA, CTAGE1, CTNNAL1, CTNND1, CTSA, CTSB, CTSF, CTSH, CTSV, CTSZ, CTTNBP2, CUL1, CUL4A, CUL5,
CUTA, CWC15, CWF19L2, CXCR6, CXorf49B, CXorf65, CYB5R1, CYBC1, CYFIP1, CYFIP2, CYP11A1, CYP19A1, CYP2C18, CYRIA, CYRIB, DAAM1, DAB2, DAG1, DAPP1, DBI, DBR1, DCAF16, DCAF6, DCBLD1, DCBLD2,
DCP1A, DCTN3, DDB1, DDB2, DDTL, DDX11, DDX17, DDX3Y, DDX59, DEGS2, DEK, DENND1A, DEPDC5, DERL1, DGKB, DHX34, DIAPH1, DIAPH3, DIO2, DIRAS3, DIS3, DLC1, DLEC1, DLX3, DLX4,
DLX5, DLX6, DNAAF10, DNAH5, DNAJB14, DNAJC21, DNAJC6, DNAJC9, DNASE1L1, DNPEP, DOCK1, DOCK11, DOCK8, DOP1B, DPEP2, DPEP3, DPF3, DPP9, DRAM1, DRC12, DROSHA, DSC3, DSE, DSG2, DSPP,
DSTN, DTL, DTX4, DUS1L, DUSP16, DUT, DVL3, DYNLL2, DYNLRB2, DYNLT3, E2F1, E2F7, EDNRB, EEA1, EED, EEF1AKMT1, EEF1B2, EFHD2, EFR3A, EFS, EGFL8, EGFR, EHBP1, EHD4, EI24,
EIF1AY, EIF2B2, EIF3J, EIF4G1, EIF5, EIF5B, ELF3, ELF4, ELF5, ELOF1, ELOVL6, EMC8, EMP2, ENAH, ENC1, ENG, ENOSF1, ENPEP, ENTPD1, EPAS1, EPB41L3, EPC2, EPHB4, EPN3, EPS8,
EPS8L2, ERAP1, ERBB3, ERC2, ERO1A, ERVW-1, ESPN, ETS2, ETV6, EVI5L, EVL, EXO1, EXOC3, EXOSC4, EXOSC8, EXPH5, EZH2, EZR, FAAP20, FAH, FAM111B, FAM120A, FAM120AOS, FAM13A, FAM169A,
FAM174C, FAM3C, FAM89A, FANCE, FARP2, FBF1, FBN2, FBRS, FBXL8, FBXO25, FBXO4, FBXO9, FBXW2, FBXW5, FBXW7, FCHSD2, FDX1, FERMT1, FEZ2, FHL2, FIGN, FIP1L1, FLNB, FLVCR2, FMNL2,
FMR1, FNDC3A, FNDC3B, FNIP2, FOLR2, FOSL2, FOXD4L5, FOXG1, FOXO3, FOXO4, FOXO6, FOXRED2, FRMD4A, FRRS1, FRS2, FSAF1, FST, FSTL3, FTH1, FTSJ3, FUCA2, FURIN, FXYD3, FYB1, FZR1,
GAB2, GABRE, GALNT1, GALNT11, GALNT3, GALT, GAN, GAPVD1, GARRE1, GASK1B, GATA2, GATA3, GATA6, GCC2, GCSH, GDE1, GGTA1, GIGYF2, GJA5, GK5, GLB1, GLE1, GLYR1, GM2A, GMNN,
GMPPB, GNA11, GNAQ, GNB4, GNG12, GNS, GOLGA4, GOLGA8B, GOLPH3, GOPC, GPAA1, GPALPP1, GPANK1, GPAT4, GPD2, GPR137, GPR157, GPR37, GPR78, GRB2, GREB1L, GREM2, GRHL3, GRK3, GRM4,
GSE1, GSK3B, GSPT1, GTF2F2, GTF3A, GUCY1A2, GUK1, GXYLT1, HACD2, HACE1, HAUS5, HAVCR1, HBG1, HCN1, HDAC5, HDGF, HDLBP, HEBP2, HECTD1, HEG1, HELZ, HEPHL1, HERPUD1, HERPUD2, HES2,
HEXB, HEXIM1, HEY1, HGSNAT, HIC2, HIF1A, HIP1R, HLA-DRB3, HMGN2, HMOX2, HNRNPAB, HNRNPH2, HNRNPM, HNRNPR, HNRNPUL2, HOMER1, HOOK1, HOOK3, HOXB4, HOXC13, HOXC6, HOXC9, HP1BP3, HPCA, HPDL,
HPS1, HRNR, HSDL2, HSPBAP1, HSPH1, HTATSF1, HTRA4, ICOSLG, IDH2, IFFO2, IFI6, IGSF3, IL17RA, IL18BP, IL1RN, IL36RN, IL6ST, INAVA, INCENP, ING3, INIP, INPPL1, INSL4, INTS6, INTS7,
IPO8, IQGAP1, IQSEC1, IRAK1, IRF2BP2, IRX2, IRX4, ISM2, ISYNA1, ITGA1, ITGA5, ITGA6, ITGB5, ITM2B, ITM2C, ITPKA, ITPRIPL2, ITSN2, JAG2, JPT2, JTB, KALRN, KANK4, KANTR, KAT14,
KCNAB2, KCNJ13, KCNN4, KCNV1, KCTD1, KCTD12, KDM2A, KDM5B, KDM5D, KHDC1L, KHNYN, KIAA1217, KICS2, KIF20B, KIF21A, KLF3, KLHDC10, KLHL41, KLHL5, KMT2C, KMT5A, KMT5C, KPNA3, KREMEN1, KRR1,
KRT18, KRT19, KRT23, KRT8, KSR1, KTN1, L3MBTL2, LAD1, LAMA1, LAMB1, LAMB4, LAMC1, LAMP1, LAMP2, LARGE1, LDLRAD3, LEP, LEPROT, LGALS12, LGALS16, LGR4, LHFPL6, LIMA1, LIMK2, LIN28B,
LIN37, LLPH, LMAN1, LMBRD1, LMBRD2, LMNA, LMNB1, LNPK, LPCAT2, LRATD1, LRCH1, LRP10, LRP12, LRPAP1, LRRC1, LRRC56, LRRC58, LRRC61, LRRC63, LRRFIP1, LTB4R2, LTBP1, LTBP3, LTO1, LUC7L2,
LY6D, LY6E, LY6G6C, LY6L, LYN, LYPD2, LYRM2, MACROD2, MACROH2A1, MAFA, MAGEA6, MAGEA8, MAGED1, MALT1, MAMDC4, MAML3, MAN1A2, MAN2A1, MANSC1, MAP3K2, MAP3K20, MAP3K7, MAP4K4, MAP4K5, MAP7,
MARCHF6, MARCHF7, MBNL2, MBNL3, MCAT, MCEE, MCM10, MCM3, MCM8, MDM2, MED12L, MED13, MED15, MED19, MED4, MED6, MEIG1, MEIS2, MESD, METRNL, METTL2B, MFAP5, MFHAS1, MFN2, MFSD11,
MGAT4A, MGLL, MICAL2, MICALL1, MIDEAS, MIER3, MIGA1, MISP3, MITF, MIURF, MKI67, MKNK2, MLYCD, MMP14, MMP19, MMP2, MMP23B, MMS22L, MNMIP1, MNX1, MOB3B, MOGAT1, MOGAT3, MORC4, MORN3,
MPHOSPH8, MPIG6B, MPZL1, MRAS, MRFAP1, MRPL33, MRPS31, MRPS33, MRPS34, MSLN, MSX1, MSX2, MTG2, MTMR1, MTMR2, MTSS2, MTUS1, MTUS2, MUC15, MUC5B, MUSK, MVP, MXD1, MXRA7, MXRA8,
MYCBP2, MYD88, MYEOV, MYH9, MYL11, MYL4, MYO5B, MYO6, MYOF, N4BP2L2, NAA16, NAA35, NAA50, NADK2, NAGK, NAP1L1, NAV1, NBEAL1, NBPF1, NBPF10, NBPF14, NBPF26, NBPF6, NBPF8, NCAM1,
NCAPG, NCAPH, NCK2, NCOA1, NCOA3, NCOA7, NCOR2, NDC80, NDFIP2, NDUFA6, NDUFAF8, NDUFS6, NDUFV3, NECTIN4, NEDD4L, NEDD9, NEK6, NENF, NEURL1, NEURL3, NFATC2IP, NFKB1, NFKBIA, NHERF1, NHERF2,
NIBAN2, NIPAL3, NIPBL, NKAIN4, NKAPD1, NKD2, NKX3-1, NLRP2B, NLRP4, NMI, NMRAL1, NOL8, NOP14, NOP56, NOP9, NOSTRIN, NOTCH2NLB, NPAT, NPC2, NPEPPS, NPFFR2, NPIPB2, NPNT, NPPB, NPRL3,
NR2F1, NR2F2, NR4A3, NR6A1, NRDE2, NRIP1, NSD2, NSD3, NSFL1C, NUBP2, NUCB2, NUFIP1, NUP107, NUP50, NUP58, NUP62, NXPH3, OBI1, ODR4, OFD1, OPN3, OPTN, OR4D1, OR5H1, OR6Y1,
ORMDL2, OSBPL10, OSBPL11, OSBPL1A, OSBPL2, OSTF1, OSTM1, OTULIN, OVOL1, OXSR1, P2RY6, P3H2, PAF1, PALLD, PAPOLA, PAQR3, PAQR4, PAQR8, PARP8, PARVA, PAWR, PAXBP1, PAXIP1, PBK, PCLAF,
PCM1, PCNT, PCSK5, PCYT1A, PDE12, PDE4D, PDE4DIP, PDGFRL, PDP2, PDPK1, PDS5B, PDSS2, PEAK1, PEG3, PERP, PEX26, PFKP, PGC, PGCKA1, PGF, PGM3, PGP, PHACTR2, PHF13, PHF20L1,
PHF5A, PHKG2, PHLDA2, PHLDA3, PHLDB2, PHLPP1, PHPT1, PHTF2, PICALM, PIGM, PIGU, PIK3C2G, PIK3CB, PIK3R1, PIK3R3, PIKFYVE, PIP5K1A, PIP5K1C, PITX1, PKIA, PKIB, PKN2, PKP4, PLA2G12B, PLB1,
PLD3, PLD5, PLEC, PLEK2, PLEKHA6, PLEKHF1, PLEKHG3, PLEKHN1, PLK2, PLPP3, PLXNA2, PLXNA3, PLXNB2, PMEL, POLA2, POLE3, POLH, POLK, POLR2J3, POLR2L, POMK, POMP, PON2, POTEH, PPARG,
PPCS, PPFIA1, PPL, PPME1, PPP1R10, PPP1R12A, PPP1R13B, PPP1R13L, PPP1R15B, PPP1R36, PPP1R3E, PPP1R9B, PPP2R2A, PPP2R5E, PPP3CA, PPT2, PPY, PRDM2, PRKAR1B, PRKD3, PRKX, PROM2, PROSER1, PRP4K, PRPF40A,
PRR5, PRRG4, PRSS8, PRXL2C, PSD4, PSMB5, PSMB9, PSMC1, PSMD5, PTBP3, PTCHD4, PTGDS, PTGES, PTGR2, PTGR3, PTK2, PTN, PTP4A1, PTPN1, PTPN14, PTPRA, PTPRE, PTRH2, PTTG1IP, PUS7L,
PWWP3B, PXMP4, QKI, QSOX1, RAB11FIP1, RAB11FIP4, RAB14, RAB21, RAB25, RAB29, RAB2A, RAB31, RAB33B, RAB3IP, RAB40B, RAB5B, RAB6A, RABGAP1, RABIF, RABL6, RAD21, RAD23B, RAD51C, RAI14, RAP1B,
RAP2B, RAPGEF1, RAPGEF2, RASA2, RASGRP2, RASSF2, RBBP8NL, RBM22, RBM23, RBM25, RBM26, RBM41, RBM47, RBM5, RBMS1, RC3H1, RDX, REEP1, REEP5, RELL1, RETREG1, REV1, REV3L, REXO2, RFC3,
RGS16, RHOB, RHOBTB2, RHOU, RICTOR, RIN3, RIOX2, RIPK1, RIPOR2, RNASEH2B, RNASEH2C, RNF103-CHMP3, RNF149, RNF217, ROCK1, RPL21, RPL22, RPL37, RPLP1, RPLP2, RPN2, RPRD2, RPS20, RPS21, RPS23,
RPS27L, RPS4Y1, RREB1, RRM1, RRM2, RRP1B, RRP7A, RTF2, RTKN2, RTL10, RTN4, RUNX1, RXRA, RYR3, S100A11, S100A2, S100P, S1PR2, SAA2, SACK1B, SACK1H, SAFB2, SASH1, SATB1, SCAF11,
SCAMP2, SCAPER, SCUBE3, SDC1, SDC4, SDHA, SEC14L3, SEC61A1, SEL1L, SELENOK, SEPTIN11, SEPTIN7, SEPTIN8, SERINC1, SERINC2, SERPINB1, SERPINB9, SERTAD1, SERTAD2, SERTAD4, SESN1, SETBP1, SETD3, SFMBT1, SFT2D2,
SFTPA2, SGO1, SGPP1, SH3BP5, SH3GL1, SH3GL3, SH3GLB2, SH3TC2, SHISA5, SHTN1, SIL1, SKA2, SKAP2, SLAIN2, SLC12A2, SLC12A3, SLC15A3, SLC16A10, SLC16A3, SLC1A3, SLC20A2, SLC25A21, SLC25A23, SLC25A36, SLC25A37,
SLC27A6, SLC28A3, SLC29A2, SLC2A1, SLC2A11, SLC2A3, SLC30A1, SLC35D1, SLC35E3, SLC35F5, SLC36A4, SLC38A10, SLC39A4, SLC39A8, SLC40A1, SLC43A2, SLC44A2, SLC49A4, SLC5A3, SLC60A2, SLC68A1, SLC6A12, SLC6A15, SLC6A19, SLC6A4,
SLC7A2, SLC7A4, SLC7A6, SLC9A1, SLC9A7, SLCO4A1, SLU7, SLX1A, SLX1B, SMAGP, SMARCA2, SMC5, SMDT1, SMG7, SMIM14, SMOX, SNAP29, SNRNP25, SNU13, SNX10, SNX18, SNX6, SNX9, SOCS6, SORBS3,
SORD, SORT1, SP6, SP8, SPAG4, SPAG9, SPART, SPATS2L, SPCS3, SPIRE2, SPOP, SPOPL, SPPL2A, SPRYD7, SPTLC1, SQLE, SQSTM1, SRC, SREK1, SRGAP1, SRPK1, SRPRB, SRRT, SRSF5, SRSF6,
SRSF8, SSBP4, SSR4, ST13, ST14, ST3GAL1, ST3GAL6, ST8SIA4, STARD10, STARD4, STAT6, STC1, STK16, STK17A, STK17B, STK24, STRN, STT3B, STX12, STX6, STXBP1, STYXL2, SUCLG1, SUCLG2, SUGT1,
SULT1A1, SULT2A1, SUN2, SUPT16H, SUSD1, SUZ12, SVIP, SYDE2, SYNE1, SYNE3, SYNGAP1, SYNGR2, SYNJ1, SYNJ2, SYNPO, SYTL5, TACC1, TAF11, TAF1D, TAF3, TANC2, TANGO2, TAOK2, TAOK3, TARDBP,
TBC1D1, TBC1D12, TBC1D20, TBC1D4, TBC1D5, TBC1D9, TBL1XR1, TBL2, TBX2, TBX3, TCAF1, TCAF2, TCEAL4, TCEAL7, TCEAL9, TCF7L2, TCFL5, TDG, TDRP, TEAD1, TEKT5, TENM3, TENT5A, TET3, TEX14,
TFAP2A, TFAP2C, TFDP2, TFEB, TFF1, TFG, TFRC, TGFB1, TGFBR3, TGFBRAP1, TGM1, TGOLN2, THAP5, THOC1, THOP1, THRB, THSD7A, THUMPD2, TIFA, TIMM21, TIMM8B, TIMMDC1, TIMP2, TIMP3, TINCR,
TINF2, TIPARP, TJP3, TK1, TKTL1, TLE3, TLE4, TLK1, TLN1, TLX1, TM7SF2, TM7SF3, TMBIM1, TMBIM4, TMC1, TMCO1, TMED10, TMED8, TMEM106C, TMEM123, TMEM139, TMEM168, TMEM181, TMEM184A, TMEM185B,
TMEM217, TMEM245, TMEM259, TMEM45B, TMEM59, TMEM94, TMEM9B, TMOD3, TMPRSS13, TMPRSS2, TNFAIP1, TNFAIP2, TNFAIP3, TNFAIP8, TNFRSF10B, TNFSF10, TNIK, TNKS2, TNNI2, TNNT2, TNNT3, TNPO1, TOM1L2, TOPBP1, TOR1AIP2,
TPD52L1, TPGS2, TPM1, TPR, TPT1, TRABD2A, TRAF3, TRAK1, TRAM2, TRERF1, TRHDE, TRIAP1, TRIM13, TRIM27, TRIM4, TRIM5, TRIM6-TRIM34, TRIM9, TRIML1, TRIO, TRIOBP, TRIP10, TRIP11, TRIP12, TRIP6,
TRMO, TRMT2A, TRMT6, TRPM2, TSC22D1, TSC22D2, TSEN34, TSLIG3B, TSPAN1, TSPAN14, TSPAN5, TTC3, TTC7A, TTC7B, TTLL12, TTR, TUBB4B, TUBB6, TUG1, TULP1, TUT7, TWF1, TXNRD1, TYRO3, UBALD2,
UBAP2, UBE2E2, UBE2E3, UBE2F, UBE2H, UBE2J1, UBE2J2, UBE2K, UBE2Q2, UBL4A, UBN1, UCHL3, UFD1, UFM1, UMPS, UPK2, UQCR11, URM1, USP15, USP27X, USP3, USP34, USP40, USP46, USP47,
USP9Y, UTRN, UTY, UXS1, UXT, VASP, VCF1, VDAC3, VEZT, VGLL1, VGLL3, VGLL4, VMP1, VNN2, VPS13C, VPS29, VPS36, VPS37B, VPS4B, VPS72, VWA1, WBP1L, WDFY2, WDR1, WDR45,
WDR97, WFDC2, WLS, WNT6, WNT7A, WNT7B, WWC1, WWC3, XAGE2, XAGE3, XRCC2, YAF2, YAP1, YDJC, YEATS4, YIPF4, YPEL4, YTHDC1, YTHDF1, YTHDF2, YWHAH, YY1, ZBED1, ZBTB7A, ZBTB7B,
ZBTB7C, ZC3H11A, ZC3H13, ZC3H18, ZCWPW1, ZDHHC14, ZDHHC24, ZFC3H1, ZFHX3, ZFP36L1, ZFP91, ZFY, ZFYVE16, ZHX1, ZKSCAN1, ZNF114, ZNF148, ZNF292, ZNF362, ZNF367, ZNF385A, ZNF395, ZNF512B, ZNF611, ZNF704,
ZNF705G, ZNF750, ZNF761, ZNF778, ZNF800, ZNF860, ZNRF1

Down-regulated or lower (951):
SLC25A46, DCP1B, FAM162A, SCGB3A2, SNRPN, RHOT1, PIANP, AEBP1, MAP3K21, OXCT1, LNP1, CISD1, CACHD1, MCRIP2, SPOCK1, EIF1, NAA38, CACNG7, LHFPL3, ZSCAN10, GLI2, MRPL10, ZSWIM6, ERCC2, MAP7D2,
KCNQ2, HLA-DQA1, ID4, PPP1R26, ATP1B2, POU5F1, AKIRIN1, APBA2, ZNF404, ITM2C, CAVIN1, INA, CHLSN, GGCT, FBXO44, RPAP3, CD81, DMAC1, ZNF518B, SH3RF3, TBKBP1, BEND5, TOX2, PPP1R1A, SDC2,
NFE2L1, EN1, RPL7, PTP4A3, PEX5, WDR35, ANO5, PCOLCE2, SOCS4, OGDHL, GNPDA1, SPIRE1, CCL2, TCEAL8, PCDHB5, COL25A1, CRABP2, SALL2, PQBP1, DFFA, H2BC1, GOSR1, HLTF, DTNB, CHST1,
CLDN10, SMIM43, IPCEF1, SDSL, RBMX, DPYSL3, MICOS10-NBL1, GNG4, STAB1, SPINK2, PALD1, LMCD1, ARHGAP33, SALL4, DPYSL4, DPPA5, FBLL1, CACNB1, GNAI2, OLFM1, ZNF334, DECR1, HLA-DRB3, MMP9, SYNE4,
EGLN3, EPHA7, RCAN2, INKA2, BACC1, DCAF7, GOLPH3L, SURF6, SRSF12, NODAL, CCDC136, IARS1, ARL4D, GLG1, ZNF208, ARMCX3, NUDC, LRRC2, PRXL2B, HSP90AB1, GPT2, STC2, PAPSS2, ZMYM2, ATP5MC3,
NCAN, VEGFB, H1-3, ENHO, BCKDK, ENPP5, KAT7, F8A1, CEP120, COPS3, AUTS2, PSIP1, KIFBP, FOSL1, PTGS1, NIPSNAP1, RNF187, PLP1, TOX, MEIOB, RALA, ACCS, SCAMP1, IVD, EPHA4,
CAMLG, SPAG5, WSCD1, CCZ1B, SORL1, H2AC11, TRIM24, EML1, CPE, POLE4, FERMT2, TMEM183A, NDC1, EPHX2, ARMCX2, KIF1C, RPL5, DDX56, H3Y1, WARS1, ZNF502, MYBL2, CSE1L, SLC25A34, HSD17B8,
BTN2A2, EDA, CRABP1, DDR2, CXXC1, YARS2, MRPL1, NPM1, EBNA1BP2, SLC7A3, RPF1, CHST4, LDB2, PLEKHO1, TCL1B, NDUFB7, EEF2, TSPAN18, SCARA5, HPGD, ALCAM, ALDH3A2, FAM222B, FAM110D, UQCR10,
ANKRD18A, NDE1, PCDH18, WFIKKN1, CLEC4D, SF3A3, COX7B, DHCR24, FAM174B, C3orf18, BRK1, ALPL, CTHRC1, PELI2, GUCA1ANB-GUCA1A, CRYM, ALDOC, CFP, BMERB1, SUSD3, BTF3L4, SNX21, CDH26, NDUFAF4, MSH6,
NRIP3, ZNF462, KCNJ12, LRP3, CPXM2, CHST11, PYCARD, COL6A2, PRKAR2B, TSLIG1, DKK3, NEFM, ZIC3, RAB3B, NKAIN1, PLA2G4D, WIPF3, TAFA5, APELA, SMIM7, LARS1, DLK1, RARRES2, SAMHD1, PROB1,
RADIL, CSDE1, NMU, H2AC4, ZNF30, H2AJ, NTS, VAT1L, TRNP1, PID1, ARL3, CHAC1, ZNF257, YWHAE, MT1M, SALL3, RPL35A, POGLUT2, PPP1R14A, SCRN1, GTF2H2, SERINC3, NCS1, NTHL1, GLT1D1,
NXF2, ECEL1, PRSS12, GJA1, BACE2, LPAR4, UMODL1, SNX7, MRPL3, TARS1, SLC17A9, NME5, UGT8, EFNB3, PFDN4, SPARC, GABBR1, HVCN1, SRPK3, CRMP1, POU3F1, BSCL2, ZIC5, TBC1D16, KIF1A,
PODXL, BOLA1, IFIT5, LRRC20, NLRP7, HOXA7, SART3, ASCL1, MT1E, RPUSD3, RHBDD1, TLCD3B, GADD45GIP1, MUCL3, SLC2A4, MYO1D, SEMA4A, RAB39B, CARS1, AIFM2, P2RX1, GATM, CCL26, TXNDC15, PPP1R1B,
METAP1, CDCA7L, IRS1, H2BC9, NUP93, RBP1, MUC12, ZNF676, ZNF512, ARRDC4, FSTL4, MT1G, DHRS4L2, TNFRSF10A, C19orf85, THRA, KLHL4, FGF4, SMIM32, MT1X, ARMC1, COL26A1, DNMT3A, SARS1, SHMT2,
ZFP57, CCN3, SYAP1, MATN3, NGFR, LPAR3, GARS1, COXFA4, MEGF10, CHGA, C9orf72, MLEC, UBXN11, TMEM220, SLC38A1, TOX3, SCAMP5, PRPS1L1, ITGA2, FUBP1, TPI1, ERGIC1, TMEM47, SEZ6L2, EXOSC9,
USP51, PLAU, ANAPC16, ARMCX1, DGCR6L, TGFB1I1, SFRP2, ERP29, ADCYAP1R1, LIM2, PDHA1, SVEP1, SCG2, PHB2, PSMA2, CD24, LOXL1, SLC25A11, MVB12B, SNCAIP, NPIPA5, BICD1, CD44, ZNF350, LAPTM4B,
PTP4A2, RDH12, ZNF300, ALDH2, HNRNPD, H4C15, CREB5, EDIL3, VIM, NUDT11, STAT5A, PRICKLE1, IGLON5, RAP1GAP, ARMH4, GSR, CA4, C1R, SALL1, HPN, PDE9A, IRX1, LPAR1, IRX3, TERF1,
BARX1, PVR, STK39, ZNHIT3, STK33, JARID2, HOXB13, UACA, TRDN, SERBP1, WDR55, MRPS18C, CPT1A, LYPD1, EBF4, TESC, MAGED4, SLC66A3, PPP1R16B, GPR27, VRTN, CKB, GOT2, ARMCX4, BIRC7,
H2BC4, PLAAT1, ACKR4, GALP, CGREF1, TMTC1, DARS1, CTBP2, TCF7L2, HNRNPA2B1, ADAMTS2, PPP1CC, PCIF1, ATP6V1E2, C12orf57, FGF13, CDH15, PSAT1, NPL, PARP12, FKBP1B, EIF4A1, CDRT4, ST6GALNAC4, C1RL,
LRIG3, ARSL, ARAP3, SRSF7, ARG2, GRID1, SLC16A1, SEPHS1, AACS, DHRS4, KDR, NCOR2, TLL2, TTC4, PCDHB16, TPSG1, FGF23, HLA-A, SHFL, CMC1, SAT2, RAPGEF5, ABAT, DPPA4, EIF1AX,
ZNF618, HAPLN3, BCAT1, CAMKV, RAD23A, KCNN1, EGR1, FNDC4, GSPT2, ZDHHC9, KCNK15, CA8, MLPH, LHFPL1, ZMYND8, COA1, PROM1, MTCL1, ZNF569, TUBB2A, CHST2, DUSP6, KCNK9, PCSK9, HNRNPK,
AGL, AP1M1, HIPK1, CNBP, HSD17B4, MID2, PLXNA4, ELOVL4, NAP1L2, PLEKHA5, CXCL14, GPX3, CXXC4, ANXA6, CCDC28B, EMB, LAIR1, C5orf47, PABPC4L, PDHB, CXCL12, ZNF22, FBXL15, RBPMS2, FZD2,
GPR3, ZNF354C, VANGL2, PRKCB, CMKLR1, MALSU1, INTS13, RAI1, CALCOCO2, GRB14, TTLL7, ZNF268, SP5, C14orf132, BCAN, AK4, GAD2, M1AP, TTC39B, MRPS35, PARK7, SNTA1, HEY2, KCNA5, ASPHD2,
CADM2, MRPL40, MAPKAPK3, FGD5, ZIK1, DCLK1, RBIS, KITLG, GASK1A, ZNF256, MAD2L2, ASRGL1, TSC22D3, DIAPH2, RPL23, ZNF827, TMEM35A, RNF41, MT1A, OSBPL5, ADD2, FZD7, PCDH10, EIF2S3, CNIH4,
CACNA2D1, TRIB2, SMIM10L2B, NUDT1, USP33, BEND4, CALM3, CCNA2, DRC11, CCNJ, BBS9, GSTP1, IRS2, PORCN, TMEM216, NLGN1, FOXA3, MNS1, MFGE8, DNAI7, RPL15, ZNF35, BCL11A, FA2H, SFRP1,
SMIM10, DUSP19, THY1, PTGES3, ASNS, GAS7, SLC24A5, RPA3, ARRDC2, GNG11, CCDC34, JPH3, EPB41, HDGFL3, ADCY1, L1TD1, MATN1, MARCKS, NUDT16, SCG3, UGT3A2, CLCN4, ZNF649, DENR, SULF1,
RHEBL1, ST8SIA5, RPL12, CCNJL, STOX2, TXLNG, TCF7L1, ZNF560, HOXB1, CBLN1, CDCA8, DNAJC19, PHGDH, EHD2, SHC3, KLF7, NKX1-2, CERS6, DEPTOR, GDAP1L1, MN1, SCNN1A, STK24, SYT6, TEX30,
LEFTY1, REPS2, RTL8B, PDLIM4, UTF1, AP2B1, DHX33, MAGED2, PRDM14, SNCB, CCDC7, MTDH, ACAA2, GABRG1, ZNF549, IGFBPL1, GPM6B, GARIN5A, PRKCA, SPINK5, PWP1, ZNF98, EIF4A2, PARM1, HLA-C,
GABRA5, PTPRZ1, UCHL1, HMX1, SLC10A4, MT1H, LRRC9, AIFM1, CYP2R1, NECAB1, APBB1, TOMM7, HSPA1B, VDAC2, AARS1, CABP1, EYA1, HELZ2, FAM171A1, CASZ1, ZNF671, DTX3L, GABRB3, ITM2A, COL20A1,
FBP1, FYN, HHLA1, MPP3, ENPP4, SPTLC2, KCND2, LEFTY2, ZNF584, ARPC4-TTLL3, ABI3, GALNT8, JAKMIP3, EARS2, NANOGP8, MAGEH1, KRT81, CLSTN1, FSTL1, CERK, ZNF134, TBCA, GPRC5B, MORF4L1, B4GALT5,
CALB1, PTAFR, EPHX3, TRIM25, EPHB1, MRPL51, ZNF18, CHRFAM7A, GTF2IRD1, ZFAND4, RPL22L1, GYG2, ELOVL5, FGF19, CDHR1, UST, SLC16A2, HSPA9, GATA5, PSMB6, IGFBP4, ZNF711, SOX21, FOXL2, IFITM3,
PRAC1, UNC5D, SUSD2, KDM4A, C14orf39, HSPA4, SNRPF, NPTX2, GDF3, PTPMT1, MICOS10, PKN1, PLSCR4, EPHB6, GMPS, TSPO, EID1, DDIT4, RNASET2, EPDR1, HS3ST3A1, CCDC172, CNN3, TMEM108, FGD4,
IGFBP3, GGTLC2, ETV1, GFPT2, RPS6KA2, ALKBH3, LRRC4B, ZC4H2, MAGEB2, MMP1, GPRASP2, GAL3ST3, CYCS, MMP28, P2RY1, C1orf52, CDCP1, GBGT1, RAC2, WASF3, BBS10, ATRX, SMIM18, LCK, OLIG2,
GYG1, USP42, CYP1B1, UGT3A1, DDX43, CENPV, SHC2, CERS1, UNC5A, FBXO17, NEFH, VCAN, CNMD, TRIM44, ANO4, VPS37D, LYAR, FABP5, PDZRN3, N4BP3, SOST, B4GALNT1, MYOZ3, NDN, CPXM1,
DGKK, DPH5, TRO, ECI2, SOX2, ZRSR2, MTHFD2, ST6GALNAC3, TP53I11, PHLDA1, TMEM200A, PLAAT5, ELAC2, SLITRK4, IFI16, KAZALD1, FCHO1, TCN2, GPC3, CTDSP2, PREX2, KLK13, ZNF792, VSNL1, EIF5AL1,
TUBA1A, PRUNE2, SETD5, FLNC, RASD1, RNASE1, SEC14L5, VSIG10, ARL4A, FAM133A, ACTR5, CAVIN3, TAMALIN, HRH2, FBXO2, KLHL15, ASB1, HRC, TCEA1, EPHB2, CDIP1, PLAAT3, KCNS3, STAU2, ITLN2,
GLI3, PRRX2, CISD3, ASH2L, NKD1, AJAP1, STMN1, LRCH2, NKX6-2, TFPI2, MYLIP, TMEM215, RAN, CCDC15, MYO3A, CHIC1, SLC7A11, EHHADH, SSR3, PRELID1, UBE2D2, USP44, PPP2R2C, RESF1, CCNA1,
TAC4, DENND10, STOML2, RASL12, KIF5A, DUSP7, RET, LRRN1, HNRNPDL, ALS2CL, SLC7A1, MTMR9, BRINP1, PDGFRA, RSPH10B2, TUB, NACAD, PTK7, MAGED4B, RPL39L, CXADR, NINL, VENTX, UGCG, SEMA6A,
MEAF6
